Set: Tofacitinib (citrate)_NCI-H23
Species: Homo sapiens
Database: Harmonizome dataset Tahoe Therapeutics Tahoe 100M Perturbation Atlas
Description: Tofacitinib (citrate) perturbation in NCI-H23 cell line (Tahoe Therapeutics)
Set type: drug perturbation
Association: gene-drug perturbation associations by differential expression of gene following drug perturbation
Measurement: gene expression by RNA-seq

Increased expression (100):
- AKAP12 (A-kinase anchoring protein 12)
- EEF2 (eukaryotic translation elongation factor 2)
- ERRFI1 (ERBB receptor feedback inhibitor 1)
- PABPC1 (poly(A) binding protein cytoplasmic 1)
- SLC2A3 (solute carrier family 2 member 3)
- TPM3 (tropomyosin 3)
- HSP90AA1 (heat shock protein 90 alpha family class A member 1)
- ENO1 (enolase 1)
- MDGA2 (MAM domain containing glycosylphosphatidylinositol anchor 2)
- KCNMA1 (potassium calcium-activated channel subfamily M alpha 1)
- HSP90AB1 (heat shock protein 90 alpha family class B member 1)
- FTH1 (ferritin heavy chain 1)
- KTN1 (kinectin 1)
- ERO1A (endoplasmic reticulum oxidoreductase 1 alpha)
- RPS3 (ribosomal protein S3)
- BNIP3L (BCL2 interacting protein 3 like)
- COPA (coat protein complex I subunit alpha)
- GBE1 (1,4-alpha-glucan branching enzyme 1)
- KRT18 (keratin 18)
- HSP90B1 (heat shock protein 90 beta family member 1)
- STAT3 (signal transducer and activator of transcription 3)
- CCNL1 (cyclin L1)
- P4HB (prolyl 4-hydroxylase subunit beta)
- AKAP9 (A-kinase anchoring protein 9)
- P4HA1 (prolyl 4-hydroxylase subunit alpha 1)
- TPM2 (tropomyosin 2)
- KDM2A (lysine demethylase 2A)
- GFPT1 (glutamine--fructose-6-phosphate transaminase 1)
- HSPA9 (heat shock protein family A (Hsp70) member 9)
- SRRM2 (serine/arginine repetitive matrix 2)
- CHD1L (chromodomain helicase DNA binding protein 1 like)
- MSN (moesin)
- ARF4 (ARF GTPase 4)
- PREPL (prolyl endopeptidase like)
- PPFIBP1 (PPFIB scaffold protein 1)
- YBX1 (Y-box binding protein 1)
- JMJD1C (jumonji domain containing 1C)
- AFF3 (ALF transcription elongation factor 3)
- EXT1 (exostosin glycosyltransferase 1)
- BRD2 (bromodomain containing 2)
- MCL1 (MCL1 apoptosis regulator, BCL2 family member)
- SESN2 (sestrin 2)
- LDHA (lactate dehydrogenase A)
- CSNK1A1 (casein kinase 1 alpha 1)
- RPL37A (ribosomal protein L37a)
- PDIA6 (protein disulfide isomerase family A member 6)
- MT2A (metallothionein 2A)
- POTEF (POTE ankyrin domain family member F)
- NR4A3 (nuclear receptor subfamily 4 group A member 3)
- KMT2C (lysine methyltransferase 2C)
- UBA6 (ubiquitin like modifier activating enzyme 6)
- MYH9 (myosin heavy chain 9)
- PNN (pinin, desmosome associated protein)
- TRIM33 (tripartite motif containing 33)
- NOP58 (NOP58 ribonucleoprotein)
- RPS2 (ribosomal protein S2)
- CANX (calnexin)
- MEF2D (myocyte enhancer factor 2D)
- RPS18 (ribosomal protein S18)
- CRIM1 (cysteine rich transmembrane BMP regulator 1)
- SET (SET nuclear proto-oncogene)
- RHOA (ras homolog family member A)
- TLN1 (talin 1)
- TMF1 (TATA element modulatory factor 1)
- PCBP2 (poly(rC) binding protein 2)
- PPIG (peptidylprolyl isomerase G)
- GOLGB1 (golgin B1)
- JARID2 (jumonji and AT-rich interaction domain containing 2)
- FAM168A (family with sequence similarity 168 member A)
- NGLY1 (N-glycanase 1)
- NTSR1 (neurotensin receptor 1)
- KDM7A (lysine demethylase 7A)
- RAB6A (RAB6A, member RAS oncogene family)
- CHIC2 (cysteine rich hydrophobic domain 2)
- RPL26 (ribosomal protein L26)
- ANXA5 (annexin A5)
- CALR (calreticulin)
- ITPR2 (inositol 1,4,5-trisphosphate receptor type 2)
- NOTCH2 (notch receptor 2)
- DNAJC5 (DnaJ heat shock protein family (Hsp40) member C5)
- PPME1 (protein phosphatase methylesterase 1)
- RPL9 (ribosomal protein L9)
- ITSN2 (intersectin 2)
- PHC2 (polyhomeotic homolog 2)
- MINK1 (misshapen like kinase 1)
- GYS1 (glycogen synthase 1)
- NRDC (nardilysin convertase)
- TRIM9 (tripartite motif containing 9)
- SREBF2 (sterol regulatory element binding transcription factor 2)
- SLC4A7 (solute carrier family 4 member 7)
- ITGB1 (integrin subunit beta 1)
- SHB (SH2 domain containing adaptor protein B)
- RBPJ (recombination signal binding protein for immunoglobulin kappa J region)
- HDGF (heparin binding growth factor)
- TBC1D23 (TBC1 domain family member 23)
- LPIN1 (lipin 1)
- GOLGA4 (golgin A4)
- ANKRD36 (ankyrin repeat domain 36)
- CEP250 (centrosomal protein 250)
- NCOR2 (nuclear receptor corepressor 2)

Decreased expression (100):
TFPI2, TMSB10, RAD51B, IGF1R, HNRNPA2B1, PARP14, STAT1, OSMR, PNPT1, GAPDH, TAS2R14, IMMP2L, NCOA7, PLSCR1, NABP1, YBX3, KLF6, SLC38A2, TXNRD1, EIF2AK2, EML4, HSPA5, EXOC4, HERC4, RIMS2,
RNF213, KCNQ5, ZNFX1, LRPPRC, EGR1, RPL32, MYL12A, KIAA1328, CLIP1, IFIH1, WNT2B, RPL35A, ASPM, TRIO, ZBTB20, IFI6, NFE2L2, MTHFD1L, RIGI, CSGALNACT1, PMP22, RPL23, SMCHD1, ARL6IP1, GNAS,
THSD4, TRIM56, SRGAP1, EIF4A1, LARP4B, PDE4D, AEBP2, RPS21, DNAH14, CRK, VCL, IER3, RPL19, OAS3, NIPBL, MKI67, CLTC, BSG, PHLDB2, TBC1D5, PCNX4, SMC4, TANC2, PHF3, INTS6,
DOCK3, WIPF2, TRIP12, CSDE1, TAOK1, HMGA2, PHACTR4, CSE1L, VIM, PTPN12, KNTC1, ARID2, H1-0, BBX, RBBP6, RPL6, SLC25A36, EIF2S1, CHD4, NCOR1, RAB10, ACTG1, PPP1R10, SMAD3, CCND2
